CPC005 A549 6H-triamcinolone acetonide-10.0
Homo sapiens, Enrichr library LINCS L1000 Chem Pert

Set type: genes differentially expressed after treatment with a drug or compound
Resource: https://clue.io/

Up-regulated or higher (76):
AASS, ADAP1, ADRA1A, ADRA2B, AMDHD2, ANP32A, APBA1, APBB1, APOBEC3A, APOBEC3B, ARFIP1, ARHGAP25, ARID5B, ATP2B1, ATP8A1, AURKA, BCAN, BCAP29, BCL6, BMAL1, BTBD2, BUB1, C11orf71, C2, CACNG5,
CCDC144A, CCDC59, CCHCR1, CCNB2, CDC14A, CLDN18, COPZ2, CROCC, CTAGE11P, CYTH1, DNAJC6, DYNLT1, DYRK1B, EDA, EDA2R, EHD2, EPS15, FAM184A, FLNA, FRZB, FUT9, GLP2R, HS3ST3A1, IDH3B, IL16,
JMJD6, LAP3, LGI1, NPHP4, NUDT9, PKLR, PLS1, PLXNA1, PRCP, RGS5, RNH1, SLC3A2, SLC5A6, SMYD3, SORBS3, SOX11, SPICE1, TIPARP, TPD52L2, TRIM13, VPS26C, WASHC3, WNT7A, WSB2, ZNF451,
ZNF586

Down-regulated or lower (69):
EML3, DBH, PARD3, KRIT1, CD24, B4GALT4, KAZN, SH3BP5, BMP15, CRTAP, CYP2C9, ZNF512B, CXCL9, AKR1C1, CDKN2D, MEIS3P1, ATAD2, AQP1, BCLAF1, PPWD1, SYK, CLU, BTBD7, AOX1, TGFB2,
MIA2, CARMIL1, API5, KIAA0485, PROS1, PRPF18, BRD3OS, XBP1, ABHD6, TM9SF1, ENSA, SULT1E1, ARHGAP26, KDELR2, LHX1, ZNF821, ASAH1, CEP68, CLDN7, GRM1, ARRB2, APOOL, ATP2A3, RAC2, TRIB1,
BICD2, GGCX, ULK2, ZNF783, NPR2, ATP2C1, DOCK6, H2BC8, APRT, RPL3, NAV2, CRY2, IPO9, PSMC6, CELF2, AKT1, LMX1B, ZNHIT6, DR1
